# CPC013 VCAP 24H-BRD-K93578426-10.0

Organism: Homo sapiens
Source: Enrichr library LINCS L1000 Chem Pert
Set type: genes differentially expressed after treatment with a drug or compound
Resource: https://clue.io/

Up-regulated or higher (141):
- ABCA5 (ATP binding cassette subfamily A member 5)
- ABCA6 (ATP binding cassette subfamily A member 6)
- ABI2 (abl interactor 2)
- ACO2 (aconitase 2)
- ACTB (actin beta)
- ACTL8 (actin like 8)
- ADAR (adenosine deaminase RNA specific)
- ADCYAP1 (adenylate cyclase activating polypeptide 1)
- ADD3 (adducin 3)
- ADGRB3 (adhesion G protein-coupled receptor B3)
- ADH5 (alcohol dehydrogenase 5 (class III), chi polypeptide)
- AGRN (agrin)
- AKAP13 (A-kinase anchoring protein 13)
- AKT1 (AKT serine/threonine kinase 1)
- AKT3 (AKT serine/threonine kinase 3)
- ALDH3B1 (aldehyde dehydrogenase 3 family member B1)
- ALDH6A1 (aldehyde dehydrogenase 6 family member A1)
- ANKRD2 (ankyrin repeat domain 2)
- ANXA2P1 (annexin A2 pseudogene 1)
- AOAH (acyloxyacyl hydrolase)
- AP2B1 (adaptor related protein complex 2 subunit beta 1)
- AP3S2 (adaptor related protein complex 3 subunit sigma 2)
- APOE (apolipoprotein E)
- ARID5B (AT-rich interaction domain 5B)
- ARL4C (ARF like GTPase 4C)
- ARTN (artemin)
- ASIC2 (acid sensing ion channel subunit 2)
- ATP5PD (ATP synthase peripheral stalk subunit d)
- ATP6V0C (ATPase H+ transporting V0 subunit c)
- ATXN7L1 (ataxin 7 like 1)
- AURKA (aurora kinase A)
- AZI2 (5-azacytidine induced 2)
- B4GALT3 (beta-1,4-galactosyltransferase 3)
- BABAM2 (BRISC and BRCA1 A complex member 2)
- BAIAP2 (BAR/IMD domain containing adaptor protein 2)
- BAIAP3 (BAI1 associated protein 3)
- BAX (BCL2 associated X, apoptosis regulator)
- BCAP29 (B cell receptor associated protein 29)
- BCAT1 (branched chain amino acid transaminase 1)
- BCL2L10 (BCL2 like 10)
- BET1 (Bet1 golgi vesicular membrane trafficking protein)
- BLK (BLK proto-oncogene, Src family tyrosine kinase)
- BLNK (B cell linker)
- BLOC1S1 (biogenesis of lysosomal organelles complex 1 subunit 1)
- BTG3 (BTG anti-proliferation factor 3)
- C2 (complement C2)
- CACNA1I (calcium voltage-gated channel subunit alpha1 I)
- CALM1 (calmodulin 1)
- CALU (calumenin)
- CAPN1 (calpain 1)
- CAPRIN1 (cell cycle associated protein 1)
- CASKIN2 (CASK interacting protein 2)
- CASP6 (caspase 6)
- CCDC144A (coiled-coil domain containing 144A)
- CCL5 (C-C motif chemokine ligand 5)
- CCNA2 (cyclin A2)
- CD55 (CD55 molecule (Cromer blood group))
- CD6 (CD6 molecule)
- CD81 (CD81 molecule)
- CD84 (CD84 molecule)
- CD8B (CD8 subunit beta)
- CDC25B (cell division cycle 25B)
- CDC45 (cell division cycle 45)
- CDH2 (cadherin 2)
- CDKN2D (cyclin dependent kinase inhibitor 2D)
- CDV3 (CDV3 homolog)
- CEP85 (centrosomal protein 85)
- CEP97 (centrosomal protein 97)
- CFH (complement factor H)
- CGREF1 (cell growth regulator with EF-hand domain 1)
- CHKB (choline kinase beta)
- CHRNA2 (cholinergic receptor nicotinic alpha 2 subunit)
- CLN3 (CLN3 lysosomal/endosomal transmembrane protein, battenin)
- CLPP (caseinolytic mitochondrial matrix peptidase proteolytic subunit)
- COPZ2 (coat protein complex I subunit zeta 2)
- CRB1 (crumbs cell polarity complex component 1)
- CREBBP (CREB binding lysine acetyltransferase)
- CRYGB (crystallin gamma B)
- CRYGC (crystallin gamma C)
- CRYZ (crystallin zeta)
- CSH1 (chorionic somatomammotropin hormone 1)
- CXCR1 (C-X-C motif chemokine receptor 1)
- CYB5R4 (cytochrome b5 reductase 4)
- DACT1 (dishevelled binding antagonist of beta catenin 1)
- DAG1 (dystroglycan 1)
- DENR (density regulated re-initiation and release factor)
- DLGAP2 (DLG associated protein 2)
- DNAH6 (dynein axonemal heavy chain 6)
- DPM2 (dolichyl-phosphate mannosyltransferase subunit 2, regulatory)
- DUT (deoxyuridine triphosphatase)
- EGFR (epidermal growth factor receptor)
- EHMT1 (euchromatic histone lysine methyltransferase 1)
- EIF1AX (eukaryotic translation initiation factor 1A X-linked)
- EP300 (EP300 lysine acetyltransferase)
- EPRS1 (glutamyl-prolyl-tRNA synthetase 1)
- ERG (ETS transcription factor ERG)
- ESYT1 (extended synaptotagmin 1)
- ETAA1 (ETAA1 activator of ATR kinase)
- EVA1B (eva-1 homolog B)
- FEV (FEV transcription factor, ETS family member)
- FN1 (fibronectin 1)
- GABRR2 (gamma-aminobutyric acid type A receptor subunit rho2)
- GAR1 (GAR1 ribonucleoprotein)
- GCAT (glycine C-acetyltransferase)
- GFOD1 (Gfo/Idh/MocA-like oxidoreductase domain containing 1)
- GLI2 (GLI family zinc finger 2)
- GNAQ (G protein subunit alpha q)
- GPER1 (G protein-coupled estrogen receptor 1)
- GREM2 (gremlin 2, DAN family BMP antagonist)
- GYG2 (glycogenin 2)
- GYS1 (glycogen synthase 1)
- H4C4 (H4 clustered histone 4)
- HADH (hydroxyacyl-CoA dehydrogenase)
- HECA (HECA ribonucleoprotein granule regulator)
- HEG1 (heart development protein with EGF like domains 1)
- HESX1 (HESX homeobox 1)
- HLA-DMA (major histocompatibility complex, class II, DM alpha)
- IQGAP1 (IQ motif containing GTPase activating protein 1)
- ITIH3 (inter-alpha-trypsin inhibitor heavy chain 3)
- KAT6A (lysine acetyltransferase 6A)
- LDHC (lactate dehydrogenase C)
- MELK (maternal embryonic leucine zipper kinase)
- MEST (mesoderm specific transcript)
- MLLT11 (MLLT11 transcription factor 7 cofactor)
- NDUFAF5 (NADH:ubiquinone oxidoreductase complex assembly factor 5)
- NET1 (neuroepithelial cell transforming 1)
- NUBP2 (NUBP iron-sulfur cluster assembly factor 2, cytosolic)
- PKP3 (plakophilin 3)
- PLS1 (plastin 1)
- PPIL2 (peptidylprolyl isomerase like 2)
- PPP2R5D (protein phosphatase 2 regulatory subunit B'delta)
- RBM48 (RNA binding motif protein 48)
- SBSPON (somatomedin B and thrombospondin type 1 domain containing)
- SKIC2 (SKI2 subunit of superkiller complex)
- SLC35F2 (solute carrier family 35 member F2)
- SNCA (synuclein alpha)
- SNX6 (sorting nexin 6)
- SPAG7 (sperm associated antigen 7)
- STK10 (serine/threonine kinase 10)
- TBC1D31 (TBC1 domain family member 31)
- TMEM144 (transmembrane protein 144)

Down-regulated or lower (46):
MAGI1, SYT11, NPHS1, ATOX1, IFFO1, KCNF1, EZH2, TBX10, CDK16, NR4A2, IBTK, NOX4, TES, TAF6, NPM1, IQSEC3, KDM4A, NR4A3, HMBS, CUL9, CALU, BNIP3, CXXC1, RFX5, COL16A1,
OR2W1, PTMA, OGT, H2AC6, MAPRE3, NPAS2, NRG1, ZBTB35, ERBIN, ATF1, ID3, EYA2, ADGRE3, IMPDH1, DLEC1, PCNA, LHX1, ALX3, HSPG2, H2BC8, CGA
